Organism: Homo sapiens
Source: Enrichr library FANTOM6 lncRNA KD DEGs
Set type: genes differentially expressed after knockdown, knockout, mutation or overexpression of the named gene
Resource: https://fantom.gsc.riken.jp/6/

Down-regulated or lower (19):
- CCDC92 (coiled-coil domain containing 92)
- HJURP (Holliday junction recognition protein)
- PASK (PAS domain containing serine/threonine kinase)
- IMPA2 (inositol monophosphatase 2)
- KCTD3 (potassium channel tetramerization domain containing 3)
- CCDC91 (coiled-coil domain containing 91)
- WWOX (WW domain containing oxidoreductase)
- MAGI2-AS3 (MAGI2 antisense RNA 3)
- KDM4C (lysine demethylase 4C)
- PTPN11 (protein tyrosine phosphatase non-receptor type 11)
- PPM1K (protein phosphatase, Mg2+/Mn2+ dependent 1K)
- ALAD (aminolevulinate dehydratase)
- WRNIP1 (WRN helicase interacting protein 1)
- KLHDC10 (kelch domain containing 10)
- EIF2B3 (eukaryotic translation initiation factor 2B subunit gamma)
- DHX33 (DEAH-box helicase 33)
- CDC45 (cell division cycle 45)
- EGFR (epidermal growth factor receptor)
- PXDN (peroxidasin)

Gene list: MAGI2-AS3-ASO_G0234456_01-DEGs
